Organism: Mus musculus
Source: Enrichr library Drug Perturbations from GEO 2014
Set type: genes differentially expressed after treatment with a drug or compound
Resource: http://www.ncbi.nlm.nih.gov/geo/

Up-regulated or higher (302):
Eps8, Nudt4, Itch, Tmed10, Pdlim5, Hdlbp, Hmgn2-ps1, Pnma3, Rfk, Ptms, 2810025M15Rik, Stmn1, Fads2, Mest, Efnb2, Prkci, Bpifc, Prr13, Hnrnpu, Gdpd1, Prrx1, BM213788, BG069734, Fscn1, Rbm39,
Pgap2, B9d1, Stard3nl, Ola1, Tle5, Prl2c4, Mapk6, Rangrf, Nup214, Dnajc19, Caprin1, Zmym5, Cetn2, Slc25a10, Bzw1, Cd24a, AI836003, BB230861, Glod4, Gstm1, Hspb6, Eif6, Qdpr, Pan3, Rad23a,
Pbx1, Tjp2, Tpm3, Zmiz1, Alg6, Chchd3, AI314180, Fbxo2, Msi2, Got2, Sugt1, Prcp, Rbbp4, Ccdc59, 4930564B12Rik, Gdi2, Ciao2a, BI076661, Pfdn5, Srxn1, Dcxr, Sys1, Gcat, BI738328, Asl,
Ap2a2, 1420172_AT, Rbm45, Stx8, Ppp2r1a, Sh3kbp1, Serf2, Itgav, Prdx4, Urod, Vat1, Rbm25, Ccdc50, Arhgdib, Babam2, Msantd3, Galnt2, Scd2, Ywhag, Itgb1bp1, Gpr137b-ps, Scoc, Gsta4, Chp1, Prune2,
Cklf, Gsr, Smad3, Trim37, Hmgb1l, Phactr2, Sypl1, Decr1, Tmc4, Lpp, Tnfrsf11b, Gap43, Qsox1, Nid1, Slfnlnc, Grina, Cd44, Tmcc3, Cox20, Cavin1, Ahcyl1, Tmbim4, Eif3c, Tbca, BB206180,
Tmem120a, Sat1, Rc3h2, Pam16, Hbs1l, Fndc8, Cfap36, Mrps16, Ehmt2, Mgst3, Lin7c, Pdap1, Cp, Txndc17, Ube2c, Nap1l1, Ebp, Rab1b, Rtn4, Ttc19, Khdrbs1, Denr, Cox17, Cnot7, Epb41l3,
Nnt, Slc29a4, Decr2, Mvb12a, 1110046J04Rik, Dkc1, Pet100, Cep15, Sdhc, Xpr1, Slc25a5, Srpk2, Gmfb, Pafah1b3, Ptgr1, D930050J11, Wdr70, Prpf40a, Hddc2, Myh1, Tmem47, Commd4, Ddx1, Tpgs2, Lsm5,
Mvp, BG066763, Mgst1, Srsf1, Txnrd1, Naa15, 3110039M20Rik, Tapbp, Cetn3, Dynlt2b, Phf6, Eif3i, Arf3, Dbi, Mtpn, Tmed2, Atrx, Luc7l2, Abhd2, Acp1, Psmb10, Uqcc5, Rab13, Cyb5r3, Cd34,
Ndufb5, Babam1, Glrx3, Ykt6, Ahr, Serf1, Dnajb6, Hmgn5, Pnn, Ddx17, Acaa2, Steep1, GM19974, Cul5, Ptbp3, Matn2, Scfd1, Mrpl52, Hif1a, Dpysl3, Tspo, Lamtor5, Rex1bd, Arpc4, Arl6ip5,
Ercc1, Ccdc136, Nucks1, Syap1, Ogfr, Myh9, Znhit1, 6030468B19Rik, Tcta, Lcn2, Samd4, Mrpl13, Tubb5, 3000002C10Rik, Mettl26, Ccdc34, Rps6ka6, H2-T11-ps, Fkbp8, Anxa4, Mcub, Mrpl23, Hadh, Pafah1b2, Gm17748,
LOC100505027, Snx6, Etfa, Ubl7, Rhoc, Rida, Jak3, Psmd11, Sord, Cgref1, Tmem170, Soat1, LOC100505062, Gm2223, BG069694, Cap1, Dnajc21, Alg10, Gpr107, Uqcc2, Pabpn1, BC056474, LOC100504949, BB283564, Far1,
Kcnq5, Ndufb10, BG144294, Rbfox2, Snrnp25, Ngef, Nt5c3b, Jpt1, Pcyt1a, Atl3, Xrn2, Anxa6, Vamp8, Pih1d1, Kras, Klra18, Psmd10, Hexb, C1d, Becn1, Septin8, Mpnd, Areg, Hint2, Ctxn1,
Cdkn3, Pvt1

Set: dactinomycin mus musculus gpl1261 tristerapolin-deficient gds2456 chdir
Study: GDS2456
